Gene set: BRD-K61033289_15-Deoxy-?12,14-prostaglandin J2_PL21_6.0_h_10.0_um
Species: Homo sapiens
Database: Harmonizome dataset LINCS L1000 CMAP Signatures of Differentially Expressed Genes for Small Molecules
Set type: small molecule perturbation
Association: gene-small molecule associations by differential expression of gene following small molecule perturbation
Measurement: gene expression by L1000 assay

Increased expression (69):
- 1060P11.3
- AKR1C3 (aldo-keto reductase family 1 member C3)
- ARPP19 (cAMP regulated phosphoprotein 19)
- BAG3 (BAG cochaperone 3)
- BPIFA1 (BPI fold containing family A member 1)
- CCP110 (centriolar coiled-coil protein 110)
- CD163 (CD163 molecule)
- CES1 (carboxylesterase 1)
- CSRP1 (cysteine and glycine rich protein 1)
- CXCL12 (C-X-C motif chemokine ligand 12)
- CXCL13 (C-X-C motif chemokine ligand 13)
- CXCL8 (C-X-C motif chemokine ligand 8)
- CYB5R2 (cytochrome b5 reductase 2)
- DDIT3 (DNA damage inducible transcript 3)
- DDIT4 (DNA damage inducible transcript 4)
- DNAJB1 (DnaJ heat shock protein family (Hsp40) member B1)
- DNAJB4 (DnaJ heat shock protein family (Hsp40) member B4)
- EEF1A2 (eukaryotic translation elongation factor 1 alpha 2)
- EIF4G1 (eukaryotic translation initiation factor 4 gamma 1)
- EIF5 (eukaryotic translation initiation factor 5)
- FN1 (fibronectin 1)
- FOLR1 (folate receptor alpha)
- FTH1 (ferritin heavy chain 1)
- FXR1 (FMR1 autosomal homolog 1)
- GCLM (glutamate-cysteine ligase modifier subunit)
- GRB10 (growth factor receptor bound protein 10)
- H1-2 (H1.2 linker histone, cluster member)
- H2BC8 (H2B clustered histone 8)
- HMOX1 (heme oxygenase 1)
- HSPA1A (heat shock protein family A (Hsp70) member 1A)
- HSPA6 (heat shock protein family A (Hsp70) member 6)
- HSPD1 (heat shock protein family D (Hsp60) member 1)
- HSPH1 (heat shock protein family H (Hsp110) member 1)
- HTATIP2 (HIV-1 Tat interactive protein 2)
- IQGAP1 (IQ motif containing GTPase activating protein 1)
- JCHAIN (joining chain of multimeric IgA and IgM)
- KLHL24 (kelch like family member 24)
- KLK11 (kallikrein related peptidase 11)
- KRT19 (keratin 19)
- LAMP3 (lysosome associated membrane protein 3)
- LTF (lactotransferrin)
- MAFB (MAF bZIP transcription factor B)
- MAOA (monoamine oxidase A)
- ME1 (malic enzyme 1)
- MME (membrane metalloendopeptidase)
- MTUS1 (microtubule associated scaffold protein 1)
- NEAT1 (nuclear paraspeckle assembly transcript 1)
- NFAT5 (nuclear factor of activated T cells 5)
- NQO1 (NAD(P)H quinone dehydrogenase 1)
- PCP4 (Purkinje cell protein 4)
- PENK (proenkephalin)
- PIR (pirin)
- PLIN2 (perilipin 2)
- PPP1R15A (protein phosphatase 1 regulatory subunit 15A)
- PROM1 (prominin 1)
- PRRC2C (proline rich coiled-coil 2C)
- PRUNE2 (prune homolog 2 with BCH domain)
- QPRT (quinolinate phosphoribosyltransferase)
- SAT1 (spermidine/spermine N1-acetyltransferase 1)
- SHTN1 (shootin 1)
- SLC1A1 (solute carrier family 1 member 1)
- SLC7A11 (solute carrier family 7 member 11)
- SORBS1 (sorbin and SH3 domain containing 1)
- SRC (SRC proto-oncogene, non-receptor tyrosine kinase)
- STAP2 (signal transducing adaptor family member 2)
- TPD52 (tumor protein D52)
- TXNRD1 (thioredoxin reductase 1)
- UBQLN2 (ubiquilin 2)
- VCAM1 (vascular cell adhesion molecule 1)

Decreased expression (64):
AMIGO2, AREG, ARHGEF3, ARL6IP5, BCL2, CAST, CCL2, CCND2, CLEC11A, DPH2, EFEMP1, EGR3, ELP1, EMP1, ENAH, ENC1, FAM3C, FLRT2, FOSB, GPD1L, HOPX, IFI16, IFRD2, IGFBP5, ITGA4,
KCTD12, KLF4, LGR4, LMO2, LRRC17, MAN2A1, MAP3K5, MEF2C, MXRA7, MYC, NFIB, NOLC1, NR4A2, NT5E, PEBP1, PLAGL1, PLAT, PLAU, PTCH1, PTGES, REXO2, RRS1, RUNX1, S100A10, S100A2,
SERPINE2, SGK1, SIK1, SRPX, STC1, STOM, TACSTD2, TGFBR2, TMEM43, TNS3, TRIB2, WDR3, ZFP36L2, ZNF586
